Organism: Homo sapiens
Source: Harmonizome dataset NIBR DRUG-seq U2OS MoA Box Gene Expression Profiles
Set type: drug perturbation
Association: gene-drug perturbation associations by differential expression of gene following drug perturbation
Measurement: gene expression by RNA-seq

Increased expression (2):
THOC6, RPS18

Decreased expression (2):
ACOT9, SORBS3

Gene list: AB-14-QA30_1uM
Dose=1uM (Novartis)
